Gene set: Temefos
Species: Homo sapiens
Database: Enrichr library LINCS L1000 Chem Pert Consensus Sigs
Set type: genes differentially expressed after treatment with a drug or compound
Resource: https://maayanlab.cloud/sigcom-lincs/#/Download

Up-regulated or higher (245):
LDB2, FBXW11, GDF15, SPRR1B, ANXA4, NDUFB4, GULP1, FAM114A1, COLEC12, CD44, MAP7, NPIPB3, CSTA, REEP5, POLR2I, PLS1, ATP2B4, COG2, MRPS2, GSDMB, SH3BGRL3, ARL6IP1, PCOLCE, ELANE, ATP2C1,
MAMLD1, MS4A3, SEMA6A, GNG11, EIF2S3, PTCH1, NEO1, MMD, XYLT1, ENG, TSFM, METTL9, RAB11FIP1, PLIN2, BACE2, ADGRG6, RHCG, NFASC, PLK1, TNFRSF11B, GNS, KRT19, DEFA4, ATP5MC2, CRISP3,
DUOX2, SPINT2, RGS10, CGA, ITFG1, IGFBP2, TM4SF1, ZNF586, CCNI, CXCL5, CNN3, REEP1, CD52, EPCAM, ALDH1A2, TNFRSF21, SPRR1A, RUFY1, KCNH2, CLEC5A, LEF1, SPRY1, MYH9, SET, PDXDC1,
CXADR, KCNK3, NUSAP1, ELOB, ECD, BEX3, NCAPG2, KCTD15, PLAC8, ADA, PPID, HSPA5, AZU1, KCNS3, FZD10, DDX17, GNAS, MAF, FTO, DNAJB6, MAP2K7, FAF2, HERC1, PYCR1, S100A12,
PRAME, LPAR6, CHGB, MMADHC, ISYNA1, RAB6B, PDIA3, ADD3, PMEL, TRIB2, CXCL8, GPC4, PAPSS2, FABP4, MTERF3, CA2, RASA1, DNAJA3, CHMP4A, CLC, TSPAN12, LIMA1, CPB1, NTS, VAMP8,
LDHA, CEACAM1, DBN1, CPOX, OLFML2A, ADD2, MET, PARVB, HBB, NSD2, SST, FXYD3, WTAP, BEX4, FOXL2, S100P, RBP1, CCL22, STIP1, TNFAIP3, PTGER4, EPHA4, NCALD, RTN2, MED13L,
BPI, ADIRF, SCGB2A1, BTG3, THY1, RABGAP1L, TPM4, LYZ, GRB7, NEMP1, DSP, HS3ST1, DSTN, CEACAM6, ALOX5AP, PTPRN2, PCSK1, OAZ1, TOMM20, QPCT, KRT6A, PRKAR2B, TBC1D9B, CEACAM8, ADA2,
RACGAP1, GAL, CD83, PHACTR2, RPL26L1, FIS1, BTG1, CXCL12, ABLIM1, AKR1B1, BPGM, CD2AP, HNRNPA0, IGFBP5, LXN, FABP5, CAST, MPPED2, PERP, SCGB2A2, DLD, RNASE3, CASP2, LTBP1, RNASE2,
HBD, MDFIC, MSL2, PRTN3, SH3BP4, SELENOW, AHSP, TSPAN31, DLK1, SERF2, COX7A1, SERPINI1, PRG2, TNFSF10, COX17, CLEC2B, CYTIP, ITGA6, SCG5, PRDX2, CENPE, PIP4K2C, TARP, CCL4, TSPAN13,
EDF1, ZDHHC6, GAPDH, VPS28, SPRR3, INSM1, CDK6, PAM, LAPTM4B, SFPQ, CD40, TMEM45A, TPD52, NLRP2, NDRG1, CEACAM5, PFKM, LUM, GALNT10, ITPRID2

Down-regulated or lower (248):
GADD45B, ZCCHC24, LAMB3, MS4A4A, CYP1B1, CHI3L1, ECHDC2, IGF2BP3, PLEKHO1, HP, FASN, NCKAP1, IFI16, AOX1, CES1, KDSR, SCAND1, MT1G, TF, PTRH2, CXCL13, PPP2R3C, TNFRSF10B, SLC6A1, DRC9,
SERPINA1, ELOVL2, CAMKK2, ATF5, MYBPC1, WDR13, SCGB1A1, MINDY1, AKAP1, PIPOX, CDKN2A, MUC5B, AHCY, TUBB2B, CDK5RAP3, CHRDL1, SELENBP1, ACAA1, NFKBIA, STAB1, POSTN, HSD17B6, SLC35F2, HCK, GEM,
PRNP, SYNGR3, MS4A1, IFI44, RBP4, IRS1, DUSP1, KANK1, ARHGEF40, FADS1, MARCO, PHLDA2, SEC14L2, HS2ST1, FABP7, AQP9, ADH1B, IGFBP6, PLCB1, ACO1, CDKN1B, ATP1A2, PCK1, SFTPB, PLA2G2A,
WIPI2, LIMK2, UBE2J1, RAMP1, VDR, CUX2, LPIN1, G0S2, PAGE4, ERAP2, APOH, DDX10, TMT1A, ALDH1A1, APOD, LIPG, C1S, MT1H, CFI, COL4A5, DMD, NEBL, MLF1, SPATS2L, BIN1,
CCL18, APMAP, SAMD4A, ZBTB18, SNAP25, ACAT1, GNAI1, ACSL1, WBP2, SFTPA2, ERBB2, PLOD2, ALDH5A1, PLN, MCOLN1, ASPH, PIM1, GSTT1, THBS2, C6, SYBU, POU2AF1, HDAC9, SPARC, SYNM,
SORBS1, GMPR2, RPS4Y1, DPYSL2, MGAT2, SCRG1, SEMA4C, PCP4, IFT88, RARRES1, WFDC2, SAA4, FCGR2B, FKBP5, HOPX, RELN, INHBE, DDAH1, AZGP1, ALDH2, ECHDC3, NSDHL, HMOX1, FGG, PHYH,
ABCA3, IRAK3, MTHFD2, CEP170, PREB, GAS7, ZBTB16, AKAP12, EIF1AY, SLC5A6, BAZ1A, SCML1, FGGY, EXOSC4, TRIB3, GGH, GC, SHMT1, ZBTB35, FGL1, CFH, LTF, PYGB, DIO1, CD38,
HSPA6, ATP6V0E2, AKAP8L, SERPINA3, MT1HL1, MS4A6A, SLC1A1, BCHE, C4BPA, GABRE, NFIB, CYP4B1, IFI27, USP9Y, COL9A3, SEC62, ITM2A, MT1E, DDX3Y, FNTA, KDM5D, TOB2, CELF2, TLR2, PFN2,
SHB, ATP6V1D, NUP85, C1QB, RGL1, TSC22D3, CADPS2, RFX5, CETN2, FOS, IFI44L, MAB21L1, OAS1, CEBPD, HLF, HLA-DQA1, ORM1, PSMD2, PXMP2, RAC2, COL11A1, IFIT1, SNX10, G6PD, CDC123,
EVI2A, ERBB3, HSPB8, STC1, MT1X, DDIT4, CCN1, MT2A, MAGEA3, HSD11B1, KRT7, AREG, PTPN13, RBPMS, S100B, NEFH, RRP8, CST4, BHMT2, GPRC5A, IDI1, CD163, ST3GAL5
